# 3d CHL

Organism: Rattus norvegicus
Source: Enrichr library TG GATES 2020
Set type: genes differentially expressed in rat or human cells and tissues after a compound
Resource: https://toxico.nibiohn.go.jp/english/

Genes (105):
Acer2, Adamts5, Agpat3, Akap9, Akr1c1, Akr1c3l1, Aldh1a1, Arhgap11a, Aspm, Asrgl1, Aurka, Aurkb, Bex3, Bub1, Bub1b, Cbx1, Ccna2, Ccnb1, Ccnb2, Ccnf, Cdc20, Cdca2, Cdca3, Cdca8, Cdkn2c,
Cdkn3, Cenpf, Cenpn, Cenpq, Cenpw, Chst3, Ciita, Cimap1b, Cks2, Cmc1, Cpap, Cryl1, Dlgap5, Ect2, Eif4e3, Epb41l5, Espl1, Fhl2, Fmo5, Foxm1, Gstt3, H2ax, Hamp, Hmmr, Id2,
Idnk, Inmt, Iqgap3, Kif11, Kif20a, Kif20b, Kif22, Kifc1, Knstrn, Krt19, Ldaf1, Cdk1, Lrp5, Mad2l1, Mcm10, Mis18a, Mki67, Nuf2, Nusap1, Parpbp, Pbk, Phf19, Plk1, Plk4, Pole,
Prc1, Pttg1, Pxmp4, Racgap1, Rnf8, Ro60, Rrm1, Sack1d, Sectm1b, Shcbp1, Ska1, Slc25a45, Smc4, Spc24, Spc25, Tacc3, Tcf19, Tfrc, Tk1, Top2a, Trim59, Trmt61a, Ttc9c, Ttk, Tubb6,
Ube2c, Zeb2, Zfhx3, Zfp292, Zmym5
